Organism: Homo sapiens
Source: Enrichr library L1000 Kinase and GPCR Perturbations
Set type: genes differentially expressed after knockdown, knockout, mutation or overexpression of the named gene
Resource: https://clue.io/

Up-regulated or higher (300):
ABCG5, ABRAXAS2, ACOT11, ACVR1B, ADAM11, ADRA2C, AFF2, AGFG2, AGTPBP1, AHR, AMBRA1, AMH, ANKRD40CL, APOBEC1, AQP6, ARID3A, ARL6IP5, ASB7, ASIC2, ASS1, ATP5IF1, ATP5MG, ATP9A, AVIL, AVP,
B3GALT2, B4GALT7, BPNT1, BTNL3, C22orf31, C5AR2, CA9, CACNG2, CALY, CAPN9, CARD10, CBLB, CCDC69, CCNJL, CD2AP, CD300A, CHN1, CHPT1, CIC, CLCN6, CLCN7, CNOT8, COL4A1, CROT, CRYBB2,
CSNK2A2, CTAG2, CTSD, CYRIB, DENND6B, DHDDS, DIO3, DLG2, DNAAF8, DNAH17, DOT1L, DRC11, DUSP21, DYM, DYRK1B, E2F2, EDA, EDC3, EDN2, ELMO3, ELOA2, ENOX2, ENPP1, EOLA2, ERCC2,
ERO1A, ERP44, EVC, FAM182B, FAM215A, FDPS, FGF20, FGF7, FOS, FOXA1, FSHB, GBX1, GID8, GJA8, GNB5, GOLGB1, GOSR1, GPATCH2, GPR12, GPR22, GPRC5C, GRAP, GRIA3, GRID2, GRM1,
GRPEL1, GSTO1, GTPBP1, GUCY2D, H2BC13, HAPLN2, HCFC2, HDAC11, HDLBP, HOXD11, HPS6, HTR1A, HTR3B, IBA57, IGFBP3, IGHA1, IL12A, IL12RB2, JAK3, JMJD6, KCNQ2, KCTD14, KDM7A, KIAA0087, KPLCE,
KRTAP1-1, LAMP2, LAT2, LGI1, LINC03124, LOC100287483, LRP8, MAGED1, MAP1LC3C, MAP2K5, MAP3K13, MAST1, MAST2, MBNL3, MDM4, MECP2, MEF2C, MEGF6, MINDY1, MMP24, MOCOS, MON2, MOSPD1, MPC2, MPI,
MPIG6B, MSMO1, MUC6, MYH15, MYL9, MYO16, N4BP2L2, N4BP2L2-IT2, NAALAD2, NCOR2, NDUFAF5, NEUROG2, NEUROG3, NGLY1, NOX3, NPHP1, NPPC, NR4A1, NUDT18, NXPH3, NYX, OLFML1, OPRD1, OR11A1, OR2B6,
OR7C1, OSTM1, PAPOLG, PCDH8, PCDHA6, PCDHB8, PCDHGA3, PCDHGA9, PDS5B, PDX1, PHIP, PI4KA, PICK1, PLA2G10, PLA2G2E, PLA2G4C, PLCH2, PNRC1, POU2F2, PPCDC, PPIEL, PPP1R2C, PPP2R3B, PRAF2, PRKAB2,
PRKAR1B, PRKCE, PRPF6, PRR14L, PRRG2, PSG7, PSMB1, PSPN, PTEN, PTENP1, PTPRR, PUF60, RAB40AL, RABEP2, RANBP10, RANBP9, RBM12B, RBM15, RBM26, RBM4, REG1A, RGL1, RGS6, RHEB, RLBP1,
RNASEH2B, RNF8, RPLP1, SACM1L, SAMD4B, SAP18, SBNO1, SEC24D, SEMG2, SERPINA3, SETD4, SFRP5, SGCD, SI, SIGLEC6, SIRT1, SKIC8, SLC16A5, SLC25A36, SLC2A4, SLC35A1, SLC5A2, SLC9A3, SLC9A5, SNTG2,
SNX16, SPINK4, SRPX2, SSX3, STAT2, STK25, TACR1, TBC1D8B, TBCA, TCP1, TFIP11, THBS3, TIAM2, TJP3, TMEM50A, TMEM53, TMEM94, TNIP2, TRAPPC9, TRDMT1, TRIM15, TRIM23, TRIM31, TRIP11, TSC22D1,
TTC22, TTTY14, TUBB4A, UBR2, UBXN2B, VAV3, VPS13C, WASF3, WNT16, WNT3, XCR1, XIAP, XPNPEP2, YTHDF3, ZC3H11A, ZFTRAF1, ZIM2, ZNF207, ZNF226, ZNF3, ZNF639, ZNF764, ZNF771, ZNF79, ZZEF1

Down-regulated or lower (300):
ARMCX4, TRIM46, ZBTB7C, TAS2R7, CD40LG, CLCNKB, RPL6, SF3A1, MPHOSPH9, NOL12, KIR2DS1, DPH5, AFF3, JMJD7, GTF3C1, DDO, INSL6, GLI2, GAPDHS, CDK4, ANAPC13, CNKSR2, NTN3, SMR3A, PDCD11,
EPB41L4A-DT, SLC17A1, ECEL1, SIRPG, GGA2, SLIT3, SVEP1, C2orf42, MTMR3, OAZ3, CD33, SKA1, INTS14, TM2D1, ZCWPW1, CYP3A43, RUVBL1, MIOS, RNF138, MRPL35, OSTF1, CTCF, MPRIP, MPO, FMO2,
ID2B, CBX3, AKR1B1, EDC4, TBC1D30, NBR1, PKD2L1, SIM1, IARS2, KPNB1, TRAP1, SRSF5, CPSF4, DNAJC3, RAD51, LPAL2, TNFSF18, FXN, BIN3, MKI67, CYP2A7P1, DCAF15, GLYAT, SPATA31C2, RRP9,
BUB1, ASMT, PIWIL2, ZP2, TNFRSF10D, LINC00474, KHNYN, SLC66A3, CENPN, EIF2B4, MFF, FAM120C, EEF2KMT, RNF38, GPR45, MOGAT2, MCM3, FIRRM, BCL2, BACE1, GNL3LP1, NGB, GNL3, IFNG, FGF5,
CAMKK2, INTS3, SMG7-AS1, DSCC1, DLGAP5, AURKC, DPF1, IGHG1, CLN3, RANBP17, YBX2, GBX2, PIGV, TSSK2, BIRC5, KMT2D, RMI1, NUP88, KIF17, COA4, CYP1A2, UFSP2, CERS6, VPS45, HJURP,
MRPS15, DRC3, DAD1, EEF1E1, SIDT1, ZNF174, TEAD4, PTPN11, LMTK2, ZIC4, LRRC8E, PSPH, ATP2C1, SPACA9, HTR7P1, KRTAP2-4, CDK13, NUP188, HTN1, OVOL2, CDC25B, GDNF, WDR76, SSRP1, CENPO,
FOXRED2, PYGO1, DCAF4, NAA16, RASA3, PRF1, SLC39A2, ITGB5, DCLRE1B, SLC22A11, TMED10, KLHL1, PUM2, CFB, GABRA3, CCNA2, MTNAP1, NCBP1, PMS2P1, ABCC8, NUP205, SMCHD1, ASB1, NIN, PPIAL4A,
BORA, ACP1, KIAA0319, OSGEPL1, GABRG3, UBE3C, AP3B1, MAFK, CDC27, MED20, CENPF, HMGN2, TRBV10-2, NOS1AP, CADPS2, SPARC, TFDP1, CCL16, EYA3, TNP2, EZH2, EMC1, LDHAL6B, MLL4, MAP3K12,
SAP130, CCDC134, NAA15, CHRNG, SLC22A17, LNPEP, SLC16A8, P2RY6, SLC19A3, SPAG7, B4GALT1, VPS54, CHN2, CASC3, KLF12, TTTY15, DCAF17, PIEZO1, AURKAIP1, ADAM18, FMO6P, H2AZ2, RBMS2, METTL13, MAN1A2,
DOCK9, PCDHB1, OR2J2, AKAP4, GMEB1, GRIP1, OR52A1, POMT2, PISD, RALB, LOC100507630, LOC100507424, KCNJ14, BRCA1, ABCD2, KIF4A, MCCC1, PIDD1, S1PR1, NASP, EXOG, JPH2, TOP2A, KIF1C, NRTN,
PDHA2, ITGB1, RNF32, MTNR1B, CD180, GNPDA1, ITGAE, RUNX2, USP1, CBL, FGF8, SLC7A2, HNRNPH3, NRIP3, SLC25A42, RRM1, TIMM9, CST8, DIO2, FGF23, ZBED1, FRMD4B, SMO, EPB41L2, ZNF557,
TIMM17A, MT4, DZIP3, ASPSCR1, NTF3, TBL1Y, GRM8, CNN2, LBX1, TAS2R8, DHX57, NCAPD3, ILK, AGO3, PAK1IP1, PDPR, RPAP3, ABCC4, GSTP1, MPPED1, TDRD1, PPIL2, DMC1, SMG6, CCNB1

Gene set: RPS6KA5 knockdown 96h PC3
